Experiment: ZEB2 SHRNA H1 HUMAN GSE69618 DAY10 RNASEQ UP
Species: Homo sapiens
Database: ChEA3 benchmark signatures
Content: genes that go up after a single transcription factor is knocked out, knocked down or overexpressed (GEO study)

Genes (344):
ACBD3, ACTC1, ACTG1, ACTN2, ACTN4, ADAM19, ADAM9, AFDN, AFF4, AHCYL1, AKAP12, ALPK3, ANK1, ANKRD1, AP3D1, ARCN1, ARF1, ARF4, ARFGAP3, ARHGAP5, ARL5B, ATF3, ATF4, ATP13A3, ATP1A1,
ATP1A2, ATP2A2, ATP5F1A, ATP5F1B, BAZ2A, BCL6, BIRC6, CALU, CAMK2D, CANX, CCN1, CCN2, CCND2, CCNG1, CCNI, CDC50A, CDKN1A, CDKN1C, CELF1, CHD2, CHD9, CHORDC1, CLCN6, CLK1, CMYA5,
CNNM2, COPA, COPB1, COPB2, CS, CSRP2, CTIF, CTNNA1, CXADR, DAPK3, DDX3Y, DDX5, DENND5A, DNAJB1, DNAJB6, DNAJC15, DNHD1, DUSP12, EEF1A1, EEF2, EIF4A1, EIF4B, ELAPOR2, ELP2, ENTREP1,
EPHA2, EXT1, FAT1, FDFT1, FKBP10, FLNB, FLNC, FN1, FNBP4, FSCN1, FTL, FXR1, FZD7, G3BP1, GADD45A, GATA4, GATAD2B, GBF1, GCN1, GDF15, GFPT1, GIGYF2, GJA1, GLUL, GOLGA2,
GOLGA3, GOLGA4, GPRIN3, GRIN2A, GTF2IP1, GTF3C1, H1-0, HAPLN1, HDLBP, HEG1, HELZ, HM13, HMGA1, HMGCR, HMGCS1, HNRNPA1, HNRNPA2B1, HNRNPC, HNRNPH1, HSP90AA1, HSP90AB1, HSP90B1, HSPA1A, HSPA1B, HSPA4,
HSPA5, HSPA9, IARS1, ID1, ID2, IL6ST, ILDR2, INPP5F, INSIG1, IPO7, IRF2BP2, IST1, ITGAV, ITGB1, JUN, JUND, KDELR2, KIF1A, KIF5B, KIF5C, KLF6, KLHL24, KMT2C, KPNA2, KRT18,
KRT8, KTN1, LAMA1, LAMB1, LDHB, LDLR, LGR4, LIFR, LMAN1, LPP, LRCH1, LRP6, LRRC59, LRRK1, LUC7L3, MACF1, MAFG, MAGED4B, MAP4, MCM7, MDN1, MED13L, MFGE8, MORF4L1, MORF4L2,
MRPS6, MSMO1, MT-CO1, MT-ND4, MTRNR2L1, MTRNR2L10, MTRNR2L11, MTRNR2L4, MTRNR2L6, MYBPC3, MYH6, MYH7, MYH9, MYL7, MYO18B, MYO9B, MYOM1, MYRF, NACA, NAP1L1, NDRG2, NES, NFKBIA, NKTR, NONO,
NPM1, NRSN1, NSD3, NT5C2, NUFIP2, OGA, P4HA1, PABPC1, PCBP2, PCDH9, PDE4DIP, PDGFRA, PDXDC1, PGM3, PI4KAP2, PIGU, PIK3C2A, PIKFYVE, PJA2, PLCG1, PLCG2, PLK2, PLLP, POPDC1, PPEF2,
PPP1R15A, PRDX1, PRKAB2, PRPF8, PRRC1, PTAR1, PTMA, PTPN13, QKI, RAB17, RABGGTB, RACK1, RBFOX2, RBM20, RBPMS, RGPD5, RHOA, RHOBTB3, RIMBP3C, RLIM, RPL11, RPL12, RPL18A, RPL26, RPL27,
RPL27A, RPL30, RPL36AL, RPL37, RPL37A, RPL4, RPL5, RPL7, RPL9P8, RPLP0, RPLP1, RPLP2, RPS13, RPS15A, RPS17, RPS18, RPS24, RPS27A, RPS29, RPS3, RPS3A, RPS8, RRBP1, RRM2B, RSL24D1,
SAFB2, SAMD4A, SARAF, SBNO1, SC5D, SEC16A, SEC23A, SEC23IP, SEC24A, SEC31A, SEC61A1, SEC63, SELENOI, SEPTIN6, SEPTIN7, SERHL2, SERPINE2, SETD5, SF3B1, SF3B2, SKP2, SLC12A4, SLC1A3, SLC22A5, SLC25A3,
SLC2A3, SLC5A3, SLC8A1, SMG1, SMG1P1, SND1, SORBS2, SPAG9, SPIN4, SPTAN1, SPTY2D1, SQLE, SREBF2, SRRM1, SSR1, STT3A, SUPT5H, SYNGAP1, SYNPO2L, TAF1D, TAGLN, TBL1XR1, TMF1, TPM4, TPT1,
TTC3, TXNIP, U2AF1, UBC, UBE4B, UBR4, VCAN, VIM, VPS13D, WEE1, WWC2, XIRP1, YOD1, YPEL2, ZFAND5, ZFC3H1, ZFHX3, ZMAT3, ZNF354B
